# influenza A_mouse_spleen, 10 days post-infection_GSE57454_microbe:327

Organism: Mus musculus
Source: Enrichr library Microbe Perturbations from GEO
Set type: genes differentially expressed after infection
Resource: http://www.ncbi.nlm.nih.gov/geo/

Up-regulated or higher (327):
H2ac15, Igf1, Trappc2b, Kpna2, Ncapg, Hmmr, Hemgn, Txndc17, H2bc7, Mir692-1, Dnajc3, Bub1b, Cd8a, Igkv6-15, Camp, Pclaf, Jchain, Mzb1, Ccl5, Aif1, Birc5, Igkv1-117, Bex3, Ly6a, Kif23,
Erh, Dpy30, Ywhae, Ncoa4, Ccnb2, E2f8, Mki67, Sar1b, Gm10653, Ypel4, Clspn, Trf, Ybx3, Cenpk, Slc38a2, Igkc, Tnfrsf12a, Urod, Atp5me, Rexo2, H2bc14, Rs5-8s1, Spic, Ppat, Cenph,
Gzma, Rrm1, Anp32b, Cd86, Mkrn1, Cd8b1, LOC637260, Ighv1-26, Ltf, Casp1, Cops9, H2az1, Hbb-b1, Aldh1a1, Tent5c, Tspan8, Tfrc, Kel, Ctsd, S100a9, Ctla2a, Cd3d, Il18r1, H3c11, H2ac25,
Cenpf, H3c6, Sypl1, Nkg7, Gypa, Hmbs, Cmas, Lsm6, H1f5, Tubb2a, Chil3, Vcam1, Dek, Ndufa1, Polh, Ndfip1, Mybl1, Tigit, Hbb-bt, Lcn2, H2ac21, Hat1, Atp5mj, Txn1, Mrpl42,
Cox6a1, Il1b, LOC433053, Slc4a1, Thy1, Bcl2a1d, Mmp8, Ly6c1, Prdx2, Ca2, Hmox1, Atp5mf, Basp1, Rab8b, Itgb1, H4c4, Nucks1, St3gal5, Ezh2, Igk-V1, Ube2l3, Pcbd2, Klhl6, Orc6, Snora23,
Cpox, Isg20, Rhag, H4c2, Smc2, C1qa, H2bc23, HIST1H2AP, Cd3e, Creld2, Bnip3l, Ermap, Ccnb1, Cadm1, Hpf1, Rrm2, H2ac23, Gpx1, Slc43a3, Dbi, P2ry13, Bpgm, Ube2c, Tstd2, Cpeb4,
Etfb, Lilrb4b, Ngp, Hpgd, Retnlg, Tipin, Cdk1, S100a6, Arln, Pcna, Tcp1, Fcna, Alas2, H2bc13, Eaf2, Spta1, Hp, Slc40a1, Timm17a, Nme2, Zfp36l2, Fbxo30, Atp6v1f, Bcap29, Anxa5,
H2ac10, Mrc1, Vopp1, Cdca3, Cbx5, S100a4, Tfdp2, Rhd, H3c10, Slc20a1, Nuf2, Cldn13, Psmb6, H4c14, Cxcl2, Ighv1-72, Gclm, Tacc3, Igkv4-59, Lyar, Naa50, Kif11, Ca1, Prdx1, Cdr2,
H3c8, Ccna2, Ell2, Gm6682, Knl1, Ppbp, Il4i1b, H4c3, Snrpd1, AW112010, H2ac7, Mbd2, H3c3, Ighv14-2, Plaat3, Bcl2a1a, Selenoh, Ndufc2, Clec4d, Cd63, Clhc1, Psma7, Rgs13, Cox17, H3c2,
Bsdc1, Cd164, Dnmt1, Ctse, Tpx2, Hprt1, Ptpn22, Xbp1, Gstp1, H3c14, Sdhb, H4c16, Klf1, Stmn1, Ftl1, Cdkn3, Tuba1c, Apoe, Cxcr2, Map1lc3b, Etfa, Selplg, Tmem131, Ahsp, Slc25a37,
Txnl1, Glrx5, Ddit4, Pgk1, Cks1b, Btnl10, Ssr4, Lgals1, Igha, Itga4, Mrpl51, Rtcb, Tubb4b, Gpr171, H2ac18, Cenpe, Usp32, H2ac19, Cks2, Tuba1b, Nudt4, Spcs1, Atp5if1, Nt5c3, Sdf2l1,
Snca, Top1, Thoc7, Lilrb4a, Mns1, Cd3g, Mad2l1, Psma2, Rpl13, Snrnp25, Rpl37, Hmgb2, Slc25a4, Slc7a5, Xpo7, Epb42, Gm6195, H4c1, Pnp2, Lmnb1, Sod1, Bola2, Erg28, Creg1, Metap2,
Esco2, S100a8, Cyb5d1, Rpa3, Prxl2a, Top2a, H4c9, Ssr2, Calm3, Lman1, Epb41, Rsad2, Id2, H2bc9, Igkv4-80, Cxcr3, Pttg1, Slpi, Cmpk1, Mrpl18, C1qc, Ighm, Rpl39, Cd48, Cox4i1,
Bub1, Eef1b2

Down-regulated or lower (273):
B3gnt5 Cd2 Cd37 Nipbl Tcf20 Akap8 Ap3b1 Lynx1 Ifi30 Sub1 A630001G21Rik Rasgrp1 Spop Itsn2 Zfp36 Klf2 Stip1 Arhgap17 Fcrl1 Slc12a6 Glcci1 Erdr1x Snx5 Gdi1 Scd1
Ddx46 Atp1b1 Fos Chd2 Cmah Kmt2a Sptbn1 Tmem163 Mtss1 Rigi Ikzf3 Strbp Akap12 Pik3c2b Med13 Etnk1 Mgst2 Snx2 Srsf5 Ccnd2 Tmem123 Uvrag Cbfb Rps13 Rsf1
Tlr1 Sf3b1 Zfp831 Siglecg Hsph1 Grap2 Kmo Hhex Cd19 Hspa8 Dynlrb1 Nedd4 Nedd9 Arhgap30 Klf6 Cyb561a3 Trim30d Dmxl1 Hivep1 Msn Rock2 Epc2 Unc93b1 Shisa5 Itpr2
Zfp318 Map3k1 Sfpq Chst3 Tmod3 Arf3 Chst15 Cd55 Mcl1 Pik3ap1 Plekha2 Ly9 Myb Cul3 B3gnt2 Vim Ly6d Brwd1 Smg1 Zfp36l1 Anp32a Ly86 Rbm5 Malat1 Snord49b
Xist Eif4g2 Pecam1 Lgals9 Egr1 Lsp1 Ddx6 Sdc4 Zfc3h1 Samd9l Dnajc7 Mef2c Cpsf6 Fcmr Cbl Il4ra Ebf1 Snapc3 Satb1 Csk G530012D18Rik Fchsd2 Jarid2 Serpinb1a Ly6e
H2-Ab1 Hnrnph3 Rn7sk Jak1 Jun Rbm39 Ifi209 Slc9a7 Dusp10 Ms4a4a Chd8 Serinc3 Hsp90ab1 Fcer2a Ogt Arpc5l Gm10825 Psme1 Sp100 H3f5 Rn4.5s Ralgps2 Fam43a Map4k1 Nfkb1
Ptpn6 Eef1a1 Cecr2 Trim12a Ptprc Lyn H2-K1 Gbp9 Canx Atrx Chd4 Iglc3 Bcl11a Ikzf1 Pml Cd79b Irf2 Cblb H1f2 9930111J21Rik2 Btg1 Stx4a Arid1a Hdac9 Rnf144a
Ifi27l2a Cmtm6 Fcrla Fosb Cd79a Kmt2d Dctn5 Septin11 Ppp3ca Angptl1 Treml2 Klhl24 Zbtb10 Prrc2c Cd274 Cd74 Syvn1 Ltb Cd38 Adgre5 Rab24 D130062J21Rik St13 Crebbp Pxk
Rpl35 Macf1 Mycbp2 Ifi203 Bank1 Ddx17 Kmt2c Dpp4 Tut4 Zfp87 Dhx9 Cnot3 Plk2 Samhd1 Ms4a1 Foxp1 Ctsh Pan3 Spib Ceacam1 Bhlhe41 Nxf1 Bclaf1 Dusp6 Myo1c
Smap2 Zc3h11a Cd72 Pax5 Gm5431 Pnisr Sbno1 Prkcd Swap70 Iqgap1 Ythdc1 Cd180 Prpf4b Lbh Arhgap4 Ptprj Myadm Srpk3 H3f3b H2-Ob Trim34a Cd22 Eml4 Rps9 Snord3b4
Malt1 Gatad2b Plac8 Cyrib Ddx5 Gga2 Nop53 Ifit3 Rnase6 Fnbp4 Tnfrsf13c Cd53 Fli1 Ccr7 Serp1 Rel D17H6S56E-5 Rpl35a Tcf12 Washc4 Myo1e Rgs2 Trim30a

Study: GSE57454
